Gene set: Carboplatin-6 mg/kg in Saline-Rat-Spleen-1d
Species: Rattus norvegicus
Database: Enrichr library DrugMatrix
Set type: genes differentially expressed in rat or human cells and tissues after a compound
Resource: https://ntp.niehs.nih.gov/drugmatrix/

Up-regulated or higher (283):
Ppp1cc, Pgam1, Fbln5, Papss1, Clic5, Igfbp3, Apoa1, Limd2, Ppp1ca, Eln, Cxcl12, Ctss, Capn15, Ep300, Glod5, Arfgef1, Strn4, Lamtor1, Psma6, Atp5mc2, Srm, Cfl1, Vamp5, Scn4a, Itm2c,
Bpgm, Mrpl17, Olr1, Cnp, Psme1, Hck, Ywhah, Mcm4, Clic2, Akr1a1, Cd36, Fcgr3a, Sub1, Lamp1, Sparc, Atp5f1c, Phldb1, Ldha, Rad23b, Smim14, Chst10, Hadh, Muc17, Cd63, Plac8,
Acta2, Smim29, Cdipt, Prdx1, Tuba1b, Ppp4r3a, Sars1, Ywhag, Rpl10a, Cad, Zfx, Tbca, Adora3, Lrba, Slk, Popdc2, Clns1a, Rnf114, Cotl1, Foxn3, Mpc1, Coro1b, Tmcc2, LOC641523, Pklr,
Rps15, Psma2, S100b, Gstp1, Fuca1, Scp2, Kmt2b, Psmc4, Il2rb, Apoe, Rraga, Septin1, Cstb, Abtb2, C1qc, Lsp1, Nubp1, Pum3, Foxa3, LOC120101643, Ercc3, Zfp36, Cdc42, Mtrf1l, Sptbn1,
Pabir1, Gtf2b, Atp1b3, Gsta2, Cox7a2l, Hgs, Vim, Idh3g, Ctsz, Calm2, Irf5, Ptp4a3, Clu, Mmp2, Prf1, Hmgn3, Itgb2, Mgat1, Pdia3, Selenop, Znrf1, RT1-DMb, Rps11, Iqgap3, Txnip,
Degs1, Rhog, Alpk3, Vps29, Adora1, Mesd, Pbx2, Eif4ebp1, Lage3, Ostf1, Terf2ip, Tle5, Clk4, Atp1a3, Rheb, Smad5, Rgr, Hip1r, Rpl12, Ppdpf, Pik3cd, Atp6v1c1, Sdf2l1, Psmc2, Copb2,
Faap24, Rassf5, Ppp1r18, Dennd4b, Lrp1, Iah1, Zmiz2, Nptxr, Nfkb1, Polr1h, Mcpt1, Rps10, Acyp1, RT1-DMa, Pcsk7, Rpl6, Smpd1, Mbd3, Tpt1, Coa5, Tgfbr1, Pkd2, Bri3, Psmb10, Selenow,
Psmb2, Rpl39, Hrg, Rarres2, Eif3g, Pip5k1c, Timm23, Cyp1a1, Gsr, Myo1g, Arid2, Prkd2, RGD1561181, Pawr, Serpinb9, Hmga2, Pttg1ip, Dazap1, Ugdh, Dock8, Syk, Lrg1, Tubb5, Fmnl1, Usp2,
Swi5, Flna, Slc7a7, Tagln, Sert1, Ctsc, Shisa5, Tmem222, Arhgdib, Acox3, Pcna, Dynll1, Cenatac, Rfc1, Tmem176a, Pgls, Mag, Gldc, Rgs19, Serp1, Khk, Cox19, Map2k5, Asxl1, Macroh2a1,
Zfp410, Il16, Pld2, Cc2d1b, Cyb561a3, Chd3, Ly86, Kansl2, Pnrc1, Cd44, Ypel3, Pnrc2, Lat, Rab11b, Acp5, Cxcl10, Bloc1s2, Vps51, Etnk1, C1qb, Banf1, Jak3, Gga3, Sae1, Rfx7,
Ctcf, Pmvk, Psmb3, Ibsp, Fbxl5, Psmd11, Fads3, Cope, Numa1, Eif5, Tyrobp, Mfge8, Gpsm3, Mgat3, Nipsnap1, Pold4, Prph, Med1, Inpp5b, Erp29, Dhrs1, Nlgn2, Kmt5c, Myo9b, Srsf5,
Lck, Dusp2, Inhbe, Smim8, Tnf, Tmbim6, Ccr5, Spon2

Down-regulated or lower (317):
Rpsa, Atp5mc1, Cic, Mki67, Serpini2, Ece1, Dapk1, Tacc3, Cltc, Cnppd1, Slc40a1, Hbs1l, Mta2, Calm3, Slc30a9, Rrp1, Cks2, Prr13, Rps8, Ap2m1, Fam117a, Ran, Alas2, Rsad2, Rab5if,
Hk1, Cisd1, Adsl, Smox, Nme2, Serbp1, B3GNT1, Abi1, Mkrn1, Fcna, Slc7a12, Emb, Nedd4l, Minpp1, Uqcrh, Dusp7, Hprt1, Nfe2, Afg3l2, Stradb, Clk3, Cpeb4, Srrm2, Guk1, Nipsnap3a,
Prg2, Skap2, Xpo7, Eif5b-ps1, Hmgb2, Bcap31, Oas1k, Mrps5, Ybx3, Man1a1, Rrp7a, Atp5f1a, Rbm3, RGD1564906, Ncapd2, Hnrnpk, Pck2, Spic, Rab6a, Sp110, Asic3, Hspe1, Mthfd2, Arrb2, Mier1,
Myh9, Vamp4, Atp2b1, Bcas2, Stt3b, Txn1, Hnrnpm, Hdac1, Gda, Cd74, Akt2, Tfrc, Slpi, Nsun2, Brk1, Rapsn, Stmp1, Snx3, H2az2, Hmgn1, Anp32e, Ndufa3, Pnp, Rps7-ps20, Ube2b,
Smap2, Ca2, Lyl1, Cdca4, Wdr1, Pip4k2a, Alox15, Med25, Ube2j2, Gata1, Snrpel1, Tubb4b, Fn3k, Ptcd3, Psmd2, Nop10, Eef1e1, Prps1, Cnot10, Pon2, Eef1b2, Selenof, Zmynd8, Jchain, Notch2,
Prdx2, Tcp11l2, Nup107, Hmgb1, Ccl6, Gtf2h5, Atp6v0b, Cd53, Fech, Kmt2c, Dhx38, Snrpb, LOC100910973, Dnajc9, Ranbp9, Cdc45, Gpha2, Tlnrd1, Park7, Trim27, Npy, Rpl10, Triobp, Dus1l, S100a4,
Ghdc, Urod, Kel, Ewsr1, Racgap1, Pacc1, Ccna2, Phb2, Rmi1, Hemgn, Ceacam9, Orc6, Cdc50a, Haus4, Atp6ap2, Ciao2b, Jmjd1c, Snrnp27, Msl2, Mpst, Wbp2, Nxt1, Sf3b2, Rps3a, Son,
Mcm5, Optn, Ldhal1, Cblb, Gadd45a, Gabarap, Pop7, Tcp1, Larp4b, Zfand6, Fbxo7, Kcna2, Fth1, Tcf19, Ankrd10, Top1, Wipf1, Tmod1, Hipk1, Trak2, Atp5mc3, Btf3, Uhrf2, Cdkn2c, LOC120102456,
S100a9, Ndufa5, Dhrs11, Dennd5a, Mgp, Tagln2, Stard7, Rps5, Dync1i2, Usp7, Fam174a, Arl8b, Rpl35a, Pgap6, Prmt2ip, Rpl23, Mybl2, Lig1, Eif2s2, Zfp638, Cul3, Hmbs, Clta, Gpcpd1, RGD1563521,
Aif1, Rita1, Ctla2a, Lyz2, Vdr, Immt, Baat, Bnip3l, Marchf6, Isca1, Psmb4, Usp33, Tmem256, Rps17, Pacsin2, Arhgap11a, Mrfap1, Ankrd13c, Creg1, Tprg1l, Ip6k1, Alad, Rrm1, Arhgap45, Cdk1,
Tnfsf13, Mrps12, H2ax, Gpnmb, Stmn1, Pts, Gypc, Prc1, Bzw2, Rai14, Ypel4, Atp5mf, Memo1, RT1-Da, Ptpa, Hypk, Akap17a, Tardbp, Kifc1, Shmt2, Glul, Abcb10, Use1, Cbfb, Ggh,
Ptpn11, Eif2s1, Rexo2, Rpl21, Vdac3, Wdr13, Churc1, Synj1, Ppp1cb, Tsc22d4, Cdv3l1, Tmem14c, Tceal8, Pecr, Arf5, Incenp, Ckap5, Mmp14, Pola2, Itpa, Rnf10, Abhd8, Acaa2, Cyb5a, Mknk1,
Amfr, Ptpn6, Fam120a, Glrx3, Hspa8, Tcf7, Stk38, Mxd4, Sfpq, Pcbp1, Rpl32, Vdac2, Tmpo, Zc3h15-ps3, Dut, Uba2, Usp5
